# AKR1B1

Organism: Homo sapiens
Source: Harmonizome dataset LINCS L1000 CMAP CRISPR Knockout Consensus Signatures
Set type: gene perturbation
Association: gene-gene associations by differential expression of gene A following perturbation of gene B
Measurement: gene expression by L1000 assay

aldo-keto reductase family 1, member B1 (aldose reductase). This gene encodes a member of the aldo/keto reductase superfamily, which consists of more than 40 known enzymes and proteins. This member catalyzes the reduction of a number of aldehydes, including the aldehyde form of glucose, and is thereby implicated in the development of diabetic complications by catalyzing the reduction of glucose to sorbitol. Multiple pseudogenes have been identified for this gene. The nomenclature system used by the HUGO Gene Nomenclature Committee to define human aldo-keto reductase family members is known to differ from that used by the Mouse Genome Informatics database. [provided by RefSeq, Feb 2009] (NCBI Entrez Gene Database, 231)

Increased expression (242):
MMP1, ADO, AMIGO2, MMP3, PDGFRA, CHGB, CCN2, MATN2, DACH1, SLC38A1, RTN2, TGFBI, ACKR3, ASPN, GAPDH, GAS1, FABP4, AGR2, SSBP2, TIMP3, AKR1C3, PRKAR2B, KRT19, PDLIM3, RIN2,
GOLGA8A, SPON1, GPC3, STON1, TNNC1, ANXA5, UCP2, SNAP25, EEF1A2, FRZB, TPM2, SYNM, TNNT1, AKR1C2, MMP10, SEPTIN10, GREM1, GPX3, CPB1, PCP4, AKR1C1, CDC42EP3, RAD51AP1, LGR5, TSPAN12,
LPCAT1, FOXF2, HSPA1A, IGFBP5, FZD2, SPINK1, CCNA2, CAPN1, SST, IL17RB, ID1, ASPH, RGS5, SERPINF1, RPS4Y1, GATA6, LIMCH1, NPY1R, APOD, COPS7A, MEIS1, TAGLN, MFAP5, NXN, CALCA,
PTPRN2, COL16A1, SDC2, CTSC, ZFPM2, ANOS1, TPPP3, AOPEP, EML3, FILIP1L, PTP4A3, RHOBTB3, THBS4, POSTN, EPB41L3, CYP1B1, IPO13, MFAP4, PCLAF, CREB1, PEG10, SCG5, LGR4, TACC2, HOXC6,
KRT18, CCN3, HOXB6, SH3BP4, MUC1, SLCO4A1, CACNA2D2, MB, TOX3, NOTCH1, HSPB8, ELN, DDX3X, ST18, REG1A, PLCB4, SGCE, NPTX2, INHBA, TOB1, CPE, TXNDC9, PDGFRL, SERPINA1, CLGN,
RECQL, NPTN, SCGB2A1, PCSK1, SLBP, RGCC, EGR2, AURKB, DEFA5, MECOM, EMP2, EVI2A, NECTIN3, SOCS2, MYL2, PKP2, COL11A1, PLAT, CXCL14, CHI3L1, ATP2A2, IL1R1, DST, IFIT1, SEPTIN2,
TULP3, SNX7, TNNI2, S100A4, PDGFC, COL4A5, LAMP5, WLS, DCN, EHD3, TNC, CNPY3, G0S2, CLIC5, MMP2, TCIM, INSM1, AHR, INPP5A, ZDHHC17, WASHC5, STXBP2, CDKN1C, CDH11, FZD6,
MYRF, PTPN13, JMJD1C, MIR22HG, KAZN, POLR2L, MTA1, SLC38A2, GNG11, ZNF423, ANK2, FHL1, IFI44, CRY1, COL15A1, CYP4B1, PLCB1, PDZRN3, TTN, FBLN1, CDC45, TRIO, DES, COL1A1, TMSB15A,
TENT4A, FRY, MAGEA1, DYNLL1, ATXN1, CD4, STIP1, FAM114A1, PLLP, SKIC2, PTGIS, MBOAT7, PPP1R1A, RAI2, BCAT2, FBP1, NR4A1, SCGB1D2, PDLIM5, EIF4G1, FLRT3, SMC1A, RAMP1, PAX6, C7,
SPON2, SIM2, NMU, CRISP3, CDK11A, MOK, IFI44L, CKM, TBC1D31, TRAF5, CLEC3B, GNAS, BTG2, MAGEA3, PMP22, LRP5, CD36

Decreased expression (233):
EIF5A, LTF, HSPB1, DNAJA3, CHP1, CA12, SLC16A1, IFI27, CSTA, STOM, MALL, COCH, SCGB2A2, EREG, PDE4B, S100A9, GZMB, MMP9, MAP7, BCL2A1, ARG1, CHPT1, AK4, SLC5A6, TARP,
S100A8, SFRP1, XIC, ZNF91, ACTB, CCL5, SAT1, RNF167, SLC4A1, CRYBG1, S100A7, CDH1, SPARCL1, SSR3, CA2, GANAB, CTSG, CST7, GZMA, CD59, FABP7, IGLL1, GALNT1, TARBP1, NRN1,
TRAF3IP2, SOX9, CD69, RHOB, SPRR1B, CXCL12, HBD, ZNF430, SLC2A5, HMGCS2, MPHOSPH8, BHLHE41, RPL36, ALDH1A1, EIF2S3, TRMT2B, F12, CCNB1IP1, AKR1B10, AQP9, ATP6V1F, CTSS, ADD3, SOD2, CXCL13,
MSMO1, CAMK2N1, FXYD2, KRT15, WDR7, CD3E, AUTS2, GM2A, ENPP2, NPIPB3, MMP8, PYGB, MKNK2, MMP12, BACE2, KRT14, VWF, GSTZ1, ELOVL1, IRF6, GSTO1, SELL, CPA3, DEFA4, SCEL,
GLIPR1, NME4, ERAP2, DEFB1, QRSL1, RPS26, CDK14, PHACTR4, TSPAN31, H1-0, PTGES, MT1G, HOPX, PTCH1, RARRES1, CYB561, PRKCH, SLC15A2, TNFRSF12A, RSL1D1, DKK1, KRT5, CASP2, BPI, ISG20,
NFAT5, IL2RG, CEACAM8, SLC39A8, STAT5B, CTSZ, COX15, SPTBN1, RASGRP1, MAGT1, RNPS1, TBX3, LARS1, PIP5K1B, CAPG, ATP1A1, QDPR, HNRNPL, GLUD1, A2M, ACTA2, NT5E, CEACAM6, AREG, PHLDA1,
GNPTAB, IL18, TCF7, PEBP1, CHIT1, LAMC2, ATP8B1, EIF1AY, HLA-DQA1, TFF1, TPD52, GYPC, FMO4, CYTIP, KDM5A, DCT, TXNIP, RFC2, CYP27B1, NKG7, ATP5MJ, PI3, GNLY, RNF144A, CD177,
NDUFA3, TUBB2A, MAN1A1, MS4A1, FXYD5, CD53, CH25H, PHACTR1, GLTP, HAL, GRIA2, GZMH, LAPTM5, MKNK1, DIO2, TM4SF1, DECR2, C1orf115, GSTP1, HLA-DOB, MYO5C, BCL11B, OAS2, BLVRB, KIF5C,
ABCG2, C1orf54, TENT5C, RGS1, RFNG, CLDN8, RPS27L, ACOX2, RHOC, GTF2H3, MVP, IARS2, TMED9, DRC9, REEP5, ELOB, SELENOP, ADD2, FXYD3, BIRC3, IGFBP2, RELB, HMOX2, TREM1, PAM16,
COG7, FAM162A, P2RY14, CRAT, GATC, LTA4H, ELF5, RNASET2

Link: https://ncbi.nlm.nih.gov/gene/231
